CPC006 AGS 6H-vorinostat-10.0
Homo sapiens, Enrichr library LINCS L1000 Chem Pert

Set type: genes differentially expressed after treatment with a drug or compound
Resource: https://clue.io/

Up-regulated or higher (112):
ABCC8, ABR, ACKR4, ACOX1, AGL, AKAP17A, ALDH7A1, ALG12, ALG8, ANKRA2, APBA1, APMAP, APOE, APOOL, ARHGAP28, ARIH1, ARSD, ATP6V1D, ATXN10, ATXN2L, AURKA, AVP, B9D2, BBIP1, BCAR3,
BMP10, BNIP3, C11orf71, C1orf35, CA12, CAB39, CALCRL, CALD1, CCDC144A, CCDC59, CCNA1, CDKN1C, CEP72, CEP85, CHD8, CHMP4A, CHRDL1, CLDN15, CLEC4A, COCH, COL1A1, COPS7B, COPS8, CPN2, CPNE6,
CRH, CRISP1, CYP51A1, DICER1, DMWD, DNAH3, DNASE1L3, DST, DTX2, EDEM3, ELOC, EPHA3, EPOR, ERBB3, ERG, ERG28, FBXO24, GBE1, GHR, GINS3, GTF2H3, HAVCR1, HEMK1, HNRNPL, HSPH1,
IL22RA1, IL2RB, IQCH, JMJD1C, JUN, LEPR, MELK, NEU2, NOTCH1, NPTN, NPTX1, NPY, PATJ, PIN1P1, PLPBP, PLS1, POU3F2, PRCP, PROS1, PRPF18, PTMA, PTPN21, PTPRF, RELB, RETREG2,
SERPINA6, SLC14A2, SRCAP, TAF7L, TAF9B, TCP11L1, WASHC3, XK, ZNF586, ZNF821, ZNF83, ZNF862

Down-regulated or lower (64):
ABHD2 ACTR2 AKR1C1 AKT3 ALOX5 ALX3 AP1M2 ARHGAP25 ASGR1 AURKA BMP4 CASP3 CCNH CD84 CDV3 CEP57 CROCC CTRB2 CUL9 CYP1A1 CYP2A7P1 DAXX DCAF6 DHRS2 DMAC2L
DNAJC4 EBLN2 ERAP2 ESR1 FAM120A FAM149B1 FHL2 FKBP1A FRMPD4 GAA GBX1 HACL2 HMG20B HMGA2 HNRNPH2 HRC HRH3 IFNA2 IL16 IL6 JMJD6 JPT2 LINC01565 MVB12B NIPSNAP1
NOSIP P3H2 PCLAF PCM1 RFX5 RPL18 SH3BP5 SOX11 TIAM1 TUBB6 TXNRD1 UBE2L6 VPS72 WDR26
